Butabindide
Homo sapiens, Enrichr library LINCS L1000 Chem Pert Consensus Sigs

Set type: genes differentially expressed after treatment with a drug or compound
Resource: https://maayanlab.cloud/sigcom-lincs/#/Download

Up-regulated or higher (247):
ABCA8, ABCC3, ABCC5, ABHD17A, ACTG2, ADAM28, AGTR1, AIM2, AK1, AKAP12, AKR1C1, AKR1C2, ALDH1A1, AMPD1, ANGPT1, AOPEP, AOX1, AP1S1, APOC1, ARHGAP15, ARL14, ASPM, AURKB, AVIL, AXL,
BCAT1, BIN1, BMI1, C1QA, CA12, CACNA2D2, CCL19, CCL20, CCL5, CCNB1, CCR2, CD14, CD36, CD38, CD3D, CD7, CD8A, CD93, CDC20, CDCA3, CDH19, CDK4, CEACAM7, CEMIP, CENPE,
CFB, CGA, CIAO3, CLPP, CNN1, COL2A1, COPE, CPB1, CSRP1, CUX1, CX3CR1, CXCL1, CXCL10, CXCL12, CXCL14, CXCL5, CXCL9, DDC, DDX39A, DES, DHPS, DHRS3, DLC1, DLD, DLGAP5,
DNAJC12, DOCK4, DUSP1, DYRK3, E2F2, EEF1A2, EEF1D, EFEMP1, EIF3G, EIF3H, ELP1, ELP5, EMP3, ERAP1, ETHE1, EYA1, FABP4, FADS3, FBN2, FCER1G, FGF13, FHL1, FYB1, GAS1, GFPT2,
GNAL, GPRC5A, GRK5, GZMA, HCLS1, HDAC9, HEY1, HMG20B, HOXB2, HOXB7, HOXC10, HOXC6, HS3ST3A1, HSPB8, ID1, IER2, IFRD2, IGFBP6, IGLL1, IL13RA2, IL32, IL7R, IMP4, INTS8, ITGA5,
ITPR3, KIF14, KIF20A, KLHDC3, KYNU, LAMA4, LEF1, LGALS3BP, LMOD1, LPIN1, LRPPRC, LTBP3, LUC7L3, LYZ, MCTP1, METRN, METTL1, MGP, MRPL28, MS4A6A, MYBL1, NDC80, NDUFB7, NEFM, NELL2,
NETO2, NME4, NNMT, NOSIP, NOTCH2NLA, NR2F6, NRCAM, NRIP3, NTHL1, ODC1, PBK, PCSK1, PDE4D, PDLIM3, PEG10, PGLS, PHB2, PI3, PITPNC1, PKN1, PLA2G2A, PLAC8, PLEKHF2, PLK1, PLN,
POLG2, POLR2I, PPP1R1A, PRKCA, PRMT1, PRRX1, PRTN3, PSMC3, PTGS2, PWP1, PXDN, QTRT1, RARRES1, RGS10, RHOB, RMND1, RNFT1, ROBO1, RPL10, RRS1, RTN1, S100A10, SACS, SCG2, SCGN,
SCO2, SDC1, SEMA4C, SHB, SIX1, SIX2, SLC26A2, SLC35D1, SLC6A15, SMAD3, SMTN, SORBS1, SOX9, SPR, SRSF1, STEAP3, STK38, STUB1, SULT1A1, SULT1A2, SVIL, SYNM, TARP, TBCB, TDO2,
TGFB2, TGFBI, TLR2, TLR4, TMEM135, TMEM158, TMEM164, TNC, TPM2, TPSAB1, TPSB2, TPX2, TRIM14, TSFM, TSPAN8, TSPO, TUFM, TWIST1, TXNDC9, UBE2S, VNN1, VPS51

Down-regulated or lower (249):
AACS, ABAT, ADM, AHCYL1, ALDH6A1, ANO1, ANXA3, ANXA5, AP3S1, APLP2, AREG, ARF4, ARHGEF3, ARMCX2, ARMCX3, ARPC2, ATF3, ATP1B3, ATP5MC3, ATP6AP2, ATP6V1D, ATRX, BANK1, BAZ1A, CA2,
CCK, CCND2, CD40, CD81, CD99, CDC50A, CDH1, CDKN1A, CHIC2, CLDN10, CMC2, CMTM6, COQ10B, COX7A1, COX7B, COXFA4, CPOX, CPS1, CRYL1, CST6, CTSK, CTSV, CX3CL1, CYB5A, CYB5R2,
CYBRD1, CYP1B1, DDX21, DKK3, DLK1, DNAJB9, DOCK1, DRC9, DSP, DUSP10, ECM1, EFNB2, EGFL6, EHD3, EIF1AY, ELOVL5, ENPP2, ENPP4, EPHA4, EPHX1, EPN2, ERGIC2, ETS1, EYA2, FABP7,
FASTKD5, FBXO11, FCER2, FGFR3, FOLR1, FOXJ1, FTH1, FXYD6, GAB2, GADD45A, GALNT3, GJA1, GLRX, GLUD1, GM2A, GNAS, GOLGA7, GPX1, GRAMD2B, GREB1, GREM1, GSTA1, GSTP1, HAT1, HILPDA,
HMOX1, HNRNPH2, HOPX, HSP90B1, HSPA5, IARS2, IDS, IGF2BP3, IGFBP2, IL17RB, IL1R1, IRS2, KDM5D, KLHL21, KLK10, KLK11, KLK5, KLK6, KLK7, KLK8, KRT15, KRT23, KRT5, LBH, LDB2,
LGALS3, LIMCH1, LMO4, LRIG1, LY6H, MAGED2, MARCKSL1, MEF2C, MME, MREG, MSMO1, MT1M, MTR, MUC16, MYO1D, NDN, NFATC3, NPTX1, OXTR, P4HA1, PAK1, PCCB, PDE2A, PDZK1, PEA15,
PEBP1, PEG3, PERP, PFKP, PGAM1, PGK1, PGRMC1, PLCL1, PLPP3, PLPPR1, PMEL, PODXL, PPIF, PPIG, PPP1R16B, PPP2R3C, PRDX1, PRPS2, PTN, PTPRD, RAB11FIP1, RAB25, RAB38, RABGAP1L, RALA,
RANBP9, RASSF2, RBM15B, RBM34, RBM47, RDH11, RGCC, RNASE1, RNMT, RPS27L, RPS6KA2, SAT1, SC5D, SCD, SCGB1D2, SCGB2A1, SCGB2A2, SCNN1A, SEC24A, SELENOP, SERPINA1, SFTPA2, SFTPB, SFTPC, SLBP,
SLC17A7, SLC19A2, SLC30A1, SLC35A2, SLC39A8, SLC47A1, SLC6A8, SLC9A6, SMARCA2, SPATS2L, SPINT2, SST, STAP2, STC2, STX3, SWAP70, TACC1, TACSTD2, TCTA, TF, TFF3, THY1, TIPARP, TMEM14B, TNFRSF10B,
TNFSF10, TRIM68, TSC22D2, TSPAN5, TXN, TYRP1, UBE2A, UBE2E1, UBQLN2, UFM1, UQCRQ, VAV3, VOPP1, WASF1, WASHC4, WDR45B, WDR7, ZBBX, ZBED1, ZBTB18, ZFP36L1, ZMAT3, ZNF281, ZSWIM8
